Organism: Homo sapiens
Source: Harmonizome dataset CMAP Signatures of Differentially Expressed Genes for Small Molecules
Set type: small molecule perturbation
Association: gene-small molecule associations by differential expression of gene following small molecule perturbation
Measurement: gene expression by microarray

Increased expression (100):
- ZNF571 (zinc finger protein 571)
- MYL4 (myosin light chain 4)
- RAB26 (RAB26, member RAS oncogene family)
- XRCC3 (X-ray repair cross complementing 3)
- MYF5 (myogenic factor 5)
- MLLT10 (MLLT10 histone lysine methyltransferase DOT1L cofactor)
- SULT1A2 (sulfotransferase family 1A member 2)
- TIMP4 (TIMP metallopeptidase inhibitor 4)
- KIF1A (kinesin family member 1A)
- SSH3 (slingshot protein phosphatase 3)
- BGN (biglycan)
- NRXN3 (neurexin 3)
- GLRB (glycine receptor beta)
- LOC257152
- PHLPP1 (PH domain and leucine rich repeat protein phosphatase 1)
- IQCK (IQ motif containing K)
- SAMD4A (sterile alpha motif domain containing 4A)
- TSFM (Ts translation elongation factor, mitochondrial)
- PGAP4 (post-GPI attachment to proteins GalNAc transferase 4)
- HOXA11 (homeobox A11)
- NR2E3 (nuclear receptor subfamily 2 group E member 3)
- SPRYD7 (SPRY domain containing 7)
- SULF1 (sulfatase 1)
- IL1R2 (interleukin 1 receptor type 2)
- VNN2 (vanin 2)
- IRF1 (interferon regulatory factor 1)
- IFNA14 (interferon alpha 14)
- SEMA4G (semaphorin 4G)
- PF4 (platelet factor 4)
- PTPRCAP (protein tyrosine phosphatase receptor type C associated protein)
- HHAT (hedgehog acyltransferase)
- LYPD3 (LY6/PLAUR domain containing 3)
- BEX4 (brain expressed X-linked 4)
- ZBTB43 (zinc finger and BTB domain containing 43)
- PPP2R2B (protein phosphatase 2 regulatory subunit Bbeta)
- CACNG1 (calcium voltage-gated channel auxiliary subunit gamma 1)
- TMEM63A (transmembrane protein 63A)
- COMT (catechol-O-methyltransferase)
- PHKG2 (phosphorylase kinase catalytic subunit gamma 2)
- FLOT1 (flotillin 1)
- PTGES (prostaglandin E synthase)
- LPIN1 (lipin 1)
- PDGFB (platelet derived growth factor subunit B)
- N4BP2L2 (NEDD4 binding protein 2 like 2)
- MED25 (mediator complex subunit 25)
- AQP3 (aquaporin 3 (Gill blood group))
- RHOBTB3 (Rho related BTB domain containing 3)
- PRSS22 (serine protease 22)
- OSBPL2 (oxysterol binding protein like 2)
- IKZF4 (IKAROS family zinc finger 4)
- RGS12 (regulator of G protein signaling 12)
- RTEL1 (regulator of telomere elongation helicase 1)
- GIT1 (GIT ArfGAP 1)
- SGCD (sarcoglycan delta)
- FGF5 (fibroblast growth factor 5)
- EPHB2 (EPH receptor B2)
- ANGPTL4 (angiopoietin like 4)
- GPR137 (G protein-coupled receptor 137)
- DUSP2 (dual specificity phosphatase 2)
- SOS1 (SOS Ras/Rac guanine nucleotide exchange factor 1)
- EPM2A (EPM2A glucan phosphatase, laforin)
- ZNF606 (zinc finger protein 606)
- TRIM14 (tripartite motif containing 14)
- MFNG (MFNG O-fucosylpeptide 3-beta-N-acetylglucosaminyltransferase)
- CNGB3 (cyclic nucleotide gated channel subunit beta 3)
- JAM2 (junctional adhesion molecule 2)
- MXD4 (MAX dimerization protein 4)
- TRIM25 (tripartite motif containing 25)
- TMT1A (thiol methyltransferase 1A)
- PLIN2 (perilipin 2)
- HPX (hemopexin)
- FABP4 (fatty acid binding protein 4)
- SLC38A7 (solute carrier family 38 member 7)
- KIF5C (kinesin family member 5C)
- CCR1 (C-C motif chemokine receptor 1)
- FBXW7 (F-box and WD repeat domain containing 7)
- FGFR1 (fibroblast growth factor receptor 1)
- PTGER2 (prostaglandin E receptor 2)
- EML3 (EMAP like 3)
- PRAMEF11 (PRAME family member 11)
- CASP10 (caspase 10)
- HAAO (3-hydroxyanthranilate 3,4-dioxygenase)
- PTK6 (protein tyrosine kinase 6)
- SLC4A4 (solute carrier family 4 member 4)
- GPSM3 (G protein signaling modulator 3)
- TMEFF1 (transmembrane protein with EGF like and two follistatin like domains 1)
- TRO (trophinin)
- CA5BP1 (carbonic anhydrase 5B pseudogene 1)
- GRAMD4 (GRAM domain containing 4)
- ZNF79 (zinc finger protein 79)
- APOH (apolipoprotein H)
- ECPAS (Ecm29 proteasome adaptor and scaffold)
- PLK3 (polo like kinase 3)
- PACC1 (proton activated chloride channel 1)
- CDK6 (cyclin dependent kinase 6)
- AKR1C2 (aldo-keto reductase family 1 member C2)
- PLXNA2 (plexin A2)
- TLE2 (TLE family member 2, transcriptional corepressor)
- PELO (pelota mRNA surveillance and ribosome rescue factor)
- MYRF (myelin regulatory factor)

Decreased expression (98):
PGGT1B, RGS19, AKR1B1, PIP5K1C, PPP2R2D, ASCC1, PLCD1, MAST3, UBXN6, ZNF280D, TRAPPC14, OLFML2A, BDNF, PLCB3, NHLRC2, ZNF767P, SLC8B1, COL5A2, EXOC3, CYP7B1, MEIS1, CNN2, NDE1, SLC3A1, JHY,
OPLAH, CHKB, ZNF787, SCEL, DHRS3, HDHD3, SLC2A10, OGFRL1, MTG1, HELZ, USP27X, NUP62CL, CDH3, SPRY1, KIAA0232, MUC3B, LAMB2, SLC2A8, SHROOM2, PDZD2, BTF3P12, PLK2, ALS2CL, ARHGEF28, HOOK2,
GABPA, KIRREL1, DHX38, PTDSS2, ASB8, ZNF83, ABI3BP, SPHK1, LYPD1, RNF123, ZBTB48, CORT, VASH2, CXCL1, ZC3H3, CSGALNACT1, TMCC2, TRPV1, DDX54, ANG, H2BC7, CCDC88C, STX5, DCLRE1A, CCN2,
ADAMTS1, STEAP4, WDR46, ZDHHC24, PRR15L, ZFHX4, DYRK3, ERN2, RNF126P1, MYL5, VCPIP1, CXCL3, SLC9A1, EPPK1, PTGS2, CEP70, STARD13, ZNF273, DENND5A, CUL9, TMEM177, PNRC1, LMBR1L

Gene list: mifepristone-5827
